Organism: Homo sapiens
Source: Harmonizome dataset Carcinogenome Chemical Perturbation Carcinogenicity Signatures
Set type: small molecule perturbation
Association: gene-small molecule perturbation associations by differential expression of gene following small molecule perturbation
Measurement: gene expression by L1000 assay

Increased expression (125):
CXCL2 PRKCD HERC6 CIAO3 LCN2 CHN1 CSK PHKA1 NOSIP ADRB2 SRC PEX11A SLC27A3 CCL2 GNAI1 SYNE2 LSR PPARG KCNK1 PRR15L MAMLD1 SGCB MLLT11 CYCS PYGB
POLE2 RPS6KA1 NT5DC2 DIPK1A FZD7 TIMM22 CEBPZ PRR16 SKA1 GATA2 SFTPB NPRL3 SATB1 SSBP2 FMNL3 BNIP3 TIAM1 FGFR2 ATP2A1 BACE2 SACM1L TBX2 NLRP2B RFNG RFC3
HDAC5 SDHAF3 BAD SYNGAP1 DNAJB2 PFN2 VEGFC GC DLL3 PHOX2A SSX1 FIS1 FAM193B WDR41 PTPN20 FCER1A PTH2R SERTAD2 CYP11A1 ZDHHC6 CASC3 VGLL3 POU4F1 PGAM4 CRYM
TAS2R13 CD226 MRPS2 GADD45G TMEM109 MSRA CDK2AP2 GSAP EGF NBAS ZNF571 RNF41 PHEX CA3 RPGRIP1L DCUN1D4 RHCG MYO18A SLC75A1 CHRNB4 CDH2 CD151 EMX1 CASQ1 GSTA4
CBR1 POLR3B TRAPPC3 TNNC2 SHC1 SAGE1 THADA TBC1D17 METTL8 CNGA1 ZNF208 PPP1R3C ADAT1 CKMT2 RSU1 TSPAN6 SEC24C COX6A2 VPS45 OLAH RAB21 GABRA3 ZFY ALDH7A1 SHB

Decreased expression (68):
IARS2, CASP7, ST6GALNAC2, FAIM, HSD17B11, CCNB2, MAPK13, C2CD5, LDHD, CCNH, IDH1, CDC20, DNTTIP2, FBXO7, MOK, FBXL12, LSM5, CPSF4, CRYZ, BDH1, TLE1, NGRN, CAB39, GDPD5, ENOPH1,
SDCBP, HNRNPK, SHARPIN, GNAS, MFHAS1, BPHL, MOAP1, SNRPE, SLIRP, HMG20B, RFC2, G3BP1, KBTBD2, MRPL3, NUP93, IFRD2, TPBG, HAT1, HSPA8, EBNA1BP2, MTA1, PCDH12, XPNPEP1, FOS, DDB2,
SOAT2, TOB1, PABPC3, YTHDF1, TDP2, BMP7, GRK5, FAM13B, FGF18, TASL, GIMAP6, OXA1L, TGIF2, DGAT1, TCERG1, TAC1, ZFR2, EIF5

Gene list: CRCGN014_HEPG2_3H:G08
doxylamine 40.0 um perturbation at 3 h in HEPG2 (Carcinogenome)
